Set: Jumonji-Domain Deregulates Resulting Reduced GSE119832 1
Species: Homo sapiens
Database: Enrichr library RNAseq Automatic GEO Signatures Human
Study: GSE119832
Set type: genes differentially expressed between conditions of a GEO RNA-seq study

Up-regulated or higher (250):
TOE1, SCMH1, PBX2, RANBP1, TST, SALL2, KIF20A, EARS2, DPYSL2, GPX7, SYT6, CDK18, CEP41, TRIM69, GCDH, ELAC2, KCNA2, TPM4, ARHGAP35, MT-ND6, ANKRD6, FAM171A1, NQO2, MAGED2, HNRNPA1,
HDAC6, QPRT, DPYSL5, NQO1, NDUFB10, TROAP, SHISA6, FLOT1, CERK, ALDH4A1, B4GAT1, MUM1, ARRB1, PPP1R1A, XRCC1, NABP2, VPS35L, GDF11, ACAT2, TUBB, MVB12B, NSD1, MT-CO3, PRDX2, RUVBL1,
HMGB3, DCXR, HAUS4, TSPYL3, RNPEP, FKBP5, PLCXD1, PLEKHO1, CDCA7L, RBP1, OLFML3, NAGA, GSTM1, ALX4, PLCB3, GSTK1, LONRF2, UBTF, MT-ND5, TIMP4, PHB2, SLC7A2, GRHPR, NAV1, BACE2,
PDPN, CDC20, LOC102724560, ALDH1L1, UCK2, PMVK, ASB13, NREP, SYTL5, PRR3, CCDC8, BIRC5, COL1A2, TACC3, NAXE, OAS3, PTMA, THEM6, FCGBP, TSPAN11, MT-CO1, GPR162, ESPL1, MT-CO2, PACSIN3,
SRGAP2, AKR1C2, ELOVL6, IAH1, FECH, NUP210, NDE1, BDH1, EPHB2, SMAD6, MAVS, SORT1, RPS6KA2, CTDSP1, GYG2, IGHG4, ATP5F1A, ERGIC1, EHMT2, PARP1, CD99L2, SLC25A11, RCC1, PSMC3, SLC44A2,
ZNF618, LMO2, PIR, DDX17, SERTM1, NUDT3, DENND11, CCNB1, PAGR1, TYMS, EFS, MTMR4, GRP, SUMO3, LRP4, ALPL, HSPA8, MTHFD1, PCDHGA6, MACROH2A2, APH1A, ADA, HMGN2, UBAC1, PCDHB5,
TRAPPC9, PLK1, NYNRIN, SMO, MERTK, SLC37A4, CHD3, GADL1, MT-CYB, PCYT2, NECAB3, CDKN2C, USP13, ZMYM3, ECH1, TUBA1B, VCP, HERC2, CHD4, DAB2IP, CCNF, FOXM1, TMT1A, VANGL2, NRSN2,
PEBP1, SMAD3, ARL6IP4, BLMH, NAA10, PREX1, CBX2, FKBP4, PRR11, PPP1R1B, MRPL57, C7, ALDH1B1, CELSR2, CDK5RAP3, SSRP1, PHKA2, ADAM15, MTHFD1L, NT5DC2, SELENON, CAMK2G, IDH2, PSME2, ACACA,
THRA, SHMT1, ISOC2, RNF213, PHGDH, EPB41, METTL3, UCP2, KANK2, PALM3, COPG2, PSME1, ANP32A, CRTAP, HOXB13, FADS2, TRERF1, LMNB1, RNASEH2A, ARHGEF39, LAMTOR2, AURKB, CARHSP1, NIPSNAP1, FDPS,
SPAG5, VSTM2L, RET, CAPNS1, MAP1A, ANXA6, SEPHS1, UGT3A2, APCDD1, MPST, QARS, TIMELESS, ARHGEF17, MTCL2, TRIM16L, FADS1, TRMT9B, CDCA3, NSD2, MTA3, RPL3, GTSE1, CTPS2, JRK, PSRC1

Down-regulated or lower (250):
BRI3, SLC43A1, PIK3C3, PDK1, NOCT, WDR47, P4HA1, CCNL1, FAM53C, CXCL8, PPFIBP1, SERPINB8, GPR137B, EGR2, PEA15, ZFYVE26, NPTX2, OCIAD2, TXNIP, GEM, UBAP2, NAV3, MAFB, TNFAIP3, WASHC2A,
GTF2B, SLC2A3, GADD45A, ATP2B4, CRY1, SAMD4A, ARRDC4, ARHGAP31, DOCK10, PHLDA1, MYL12B, UTS2, GCNA, SDC4, PLAU, MROH2A, MMP10, ARMCX3, SLC12A8, TSPYL2, GPNMB, IPPK, GBP3, QSOX1, SPAG9,
EPHA4, CIART, TXNL4B, PLA2G4C, FOSL2, ZNF317, RRAGC, CALCOCO1, FNIP1, CRIM1, RLF, TYW1B, OSER1, TIMP1, RND3, PNP, CREM, ZNF850, SNAPC1, MYLIP, IL1A, FRG2FP, ELOVL4, ATP6V1C1, BRD2,
COTL1, BTG1, OVGP1, TFRC, EPG5, PCDH11X, TNFRSF10D, ARFGEF3, SLC9A7, KDM6A, LY96, CDC42EP3, PI4K2A, MAFF, ALS2, TUFT1, KDM5B, CHD2, SPRY2, ZBTB40, RRAGD, TSC1, MMP1, PSAP, RPLP0P2,
ERN1, LAMP1, KDM3A, SGK1, MXD1, CNOT4, SNIP1, CAVIN1, DUSP1, BTG2, UVRAG, DCHS2, EGR3, IL2RG, AK4, LCP1, BHLHE40, LATS2, FOXO4, PFKFB3, LPIN1, KDM5A, NPC1, SAT1, SUPV3L1,
USP36, NXF1, ULBP2, SCNN1G, CSRNP1, HLA-E, NDRG1, TNC, TPP1, MMP3, URB1, SUPT6H, TRIB1, FOS, FOSB, CREB5, DUSP5, SLC12A6, EMP1, ITPR1, SHISAL1, ATF3, CLK1, ZNF506, CCN2,
BCL6, DDIT3, CCN1, RAB7A, NEU1, P4HA2, MARCHF4, SACK1G, AC073135.3, WASHC2C, IL7R, SERPINB2, SYNE1, WHAMM, SERPINE1, CDKN1A, FTL, UBN1, STX3, XPC, ALDOC, CES1, PAPOLG, FLCN, OSBP,
ARID5B, LIPH, IP6K2, MYO1E, SRSF7, KLF5, CA8, RND1, PNRC1, IL6R, TRIM38, ATP6V0D1, HEXB, ADAM17, GBP2, MRPS31P5, DHRS2, ATP6V1H, ANKRD42, EFNB2, EP300, SLC3A2, RYR2, DDIT4, FBXO32,
SLC35F2, SERPINE2, VPS11, MCL1, ATP6V1B2, SNAI1, IGF2R, NET1, FOSL1, MAP1LC3B, PCLO, ETS1, SPRED3, HBP1, GADD45B, DNAH17, RNF122, PPP1R15A, DTNA, CYP1A1, MCTP1, TSPAN31, DUSP6, ZBTB43, SPSB1,
MTF1, DOCK4, TERF2IP, ZFYVE1, CLU, SLIT2, STC1, TNFRSF12A, BNIP3, ECM1, EAF1, TSC22D3, TOX4, ELL2, TENT5C, OPTN, ZNF669, KLF6, RGS16, ERRFI1, BEX2, NOAZFP, HBEGF, ZNF622, SERTAD1
